# Glucocorticoid Induced Signature Skin GSE120783 6

Organism: Homo sapiens
Source: Enrichr library RNAseq Automatic GEO Signatures Human
Set type: genes differentially expressed between conditions of a GEO RNA-seq study

Up-regulated or higher (250):
A2ML1 ABCA1 ABCG1 ABHD5 ACSS1 ADH1B ADH6 ADORA3 ADRB2 ALDH6A1 ALOX5 AOX1 APOB APOLD1 ARHGAP10 ARRDC2 ARSF ATOH8 BCL2L11 BCL6 BEST2 BFAR BICC1 BMP3 BNIP3
BTG1 BTG2 C1orf162 C5orf58 CACNA1I CALCOCO1 CCND3 CCNG2 CD163 CDH13 CDO1 CEBPD CELF2 CHPT1 CHST7 CLDND1 CNR1 CORO6 CRISPLD2 CTDSPL CTH CXCR4 CYP1A1 CYP3A4 CYP4B1
DDIT4 DENND3 DKK1 DNAH11 DSE EDN1 EDNRB EFHD1 EPGN ERRFI1 ETNK2 ETS2 EVA1C FAM107A FAM13A FAXDC2 FBLN5 FBXO31 FIBIN FKBP5 FLRT3 FLVCR2 FOSL2 FOXO1 FOXO3
FST GABARAPL1 GADD45B GALNT15 GGT5 GHR GLUL GMNN GPD1L GPIHBP1 GPR146 GPX3 GREB1L HCLS1 HIP1R HS3ST2 HS3ST3B1 HS6ST3 HSD17B11 IGSF21 IL1R1 IMPA1 INSR IP6K2 IRAK3
IRS2 IRX3 ITGA10 ITGA5 ITPKC JADE1 JADE2 JCAD KIF5C KLF9 KLHL21 KLHL24 KY LAMA2 LAMA3 LAMB1 LAMB4 LARGE1 LCN10 LRRC38 LSM11 MAFF MAN1A1 MAOA MCL1
MED13L MERTK MT1X MT2A MTHFD2 MYCL N4BP2L1 NAA11 NDRG4 NEO1 NFIL3 NFKBIZ NID1 NKD1 NPTX2 NUDT16 P3H2 PAK3 PARD3 PCDH20 PCGF5 PCMTD2 PDE2A PDK4 PDPN
PHACTR3 PHC2 PHYHIP PIK3IP1 PIK3R1 PIK3R5 PKHD1L1 PKP2 PLIN2 PNMT PPM1L PRELP PRKAB2 PRPS2 PTK2B PTPRG RAI2 RAMP2 RASA4CP RASSF4 RCL1 REN RETREG1 RGCC RHEBP2
RHOB RIPOR3 RLIMP1 RP11-889L3.1 RP3-354N19.3 RPS6KA2 RRAD RUBCNL SAMD13 SAMHD1 SAP30 SASH1 SATB1 SCNN1B SCNN1G SDCBP2 SERPINA3 SERPINA5 SERPINF2 SESN1 SHISA6 SHLD2P3 SLA SLAMF6 SLC11A1
SLC25A29 SLC35D1 SLC38A11 SLC39A14 SLC66A1LP SLC7A8 SLCO2A1 SLCO4A1 SMARCD2 SMIM14 SMIM3 SORCS1 SP4 SPOCK1 STK24 STOM STXBP6 STYK1 SULT1E1 SUSD5 SYTL4 TBXAS1 TGFBR3 TLDC2 TLE1
TLR2 TMEM204 TMIGD3 TMT1A TNFSF18 TRIM35 TRPM2 TSC22D3 TSPYL2 TWSG1 TXNIP UAP1 USP53 VIT VSTM2L WASF3 WDFY3 WFDC2 WNT5A XPOTP1 YPEL2 ZBTB16 ZC3H12A ZFAND5 ZNF648

Down-regulated or lower (250):
P2RY6, MEOX2, PCDH18, TBX18, ENTPD1, TICAM2, RGS6, IL17RD, RAB9B, SEC24D, ITGA11, CDON, ATP2B2, CD163L1, NTRK2, CTSC, NCKAP5, MT-ATP8, CAPN5, SCARA3, FRMD3, WSCD2, STON2, LURAP1L, MIR1915HG,
TATDN2P3, FAM171A1, GLT8D2, LGR6, OLFML1, HGF, PRRX1, ADAM12, SYNJ2, SLC16A2, CRABP2, CRIP1, SLIT2, IGFL2, OLFML2A, PLA2G4C, UHRF1, MN1, MT-ND4L, RGS16, CD248, SYNPO, PALMD, ACAN, TGFB3,
PARP9, ATP8A2, CTSG, MYBL2, ZNF608, RP11-119J18.1, KCNJ1, ADRA2A, ATP1B2, TENM2, OAS3, NAV1, LIMCH1, CCNJL, CORO2B, SSPN, PSD3, SERTAD4, SLC25A48, PRSS12, ROBO2, GBP1, IGFN1, PTGIS, NRP1,
KANK4, KIFC1, CREB3L1, ANK2, CXCL14, VCAM1, PTGFRN, MAP1A, RRBP1, BHLHE41, RYR2, PDLIM3, JAM2, CMPK2, ENG, DNM1, LOXL1, ABCB4, IGFBP4, CCL19, ZMYND15, GALNT16, TXLNB, AQP1, THY1,
LIPC, KCNJ8, SELP, GUCY1A1, S100A10, MTMR9LP, IGDCC4, TRIL, SPAG17, DENND2B, TPPP3, NAV3, SCN4B, COL8A2, NID2, APOBEC3C, MXRA5, DDIT4L, EDNRA, C1QTNF9B, DTL, MEOX1, GLI2, RASSF10, KCNA1,
IFI44L, GUCY1A2, DZIP1L, FRZB, SEMA3D, C11orf24, ACKR4, BICD1, MAPRE2, RNF112, ZEB2, EPB41L2, AKAP6, HMCN1, LARGE2, RP11-550F7.1, ETV6, PRRT2, GRIK3, ZNF423, ANKRD29, ALOX15, KCNA2, EXO1, FLNC,
UBA7, RUNX1T1, TNFAIP2, EEIG2, ACE, PLEKHA4, TMEM119, ENO2, TUSC3, ASIC1, HSPA12A, CARINH, AFAP1L2, MT-ND6, ADGRA2, MAGED1, HDC, TM4SF18, TMEM200C, RP1-152L7.5, GASK1B, GRIP2, LAMA4, VWC2, STEAP2,
FAM20A, KCNG3, TNFRSF11A, MPZL1, CREB5, THBS2, COL15A1, NFATC2, PRKG1, AC068279.3, MICALL2, APOL6, GREM2, ABCA8, IGSF10, GALNT5, LSP1, HSD3B7, GLDN, SGCD, LDLRAD4, ZNF469, PER3, NT5E, SETBP1,
MYH10, EPB41L1, SEMA3C, COL5A1, DKK2, FREM1, EGFLAM, ADAM23, ANGPTL2, CD34, RGS3, SPRED1, SCN2A, PPIP5K1, METTL24, VCAN, CCN3, SV2B, CXCL12, ARHGEF16, PLAU, LDB2, TRO, NTM, EXT1,
LRFN5, FNDC5, CCDC136, IGSF11, FAT1, RET, KDELR3, NHSL2, EPM2A, ZNF467, APLNR, PDE7B, DCLK2, LGI2, MX1, MRGPRF, LIMA1, TSPAN11, PREX2, KIF4A, C1QTNF2, GXYLT2, MMP16, FSCN1, PMP2

Study: GSE120783
